CPC006 HA1E 6H-dexamethasone-10.0
Homo sapiens, Enrichr library LINCS L1000 Chem Pert

Set type: genes differentially expressed after treatment with a drug or compound
Resource: https://clue.io/

Up-regulated or higher (19):
ADH5 ARID5B AURKA BTBD2 C11orf71 C6orf47 CALM1 EHD2 EID1 EIF3M EPS15 FBXL12 IFT81 PHKA1 PRCP SLC5A6 SMYD3 SRC TRIM13

Down-regulated or lower (22):
- ADAMTS7 (ADAM metallopeptidase with thrombospondin type 1 motif 7)
- AGXT (alanine--glyoxylate aminotransferase)
- APMAP (adipocyte plasma membrane associated protein)
- ATXN2L (ataxin 2 like)
- C10orf95 (chromosome 10 open reading frame 95)
- CALU (calumenin)
- CDC14A (cell division cycle 14A)
- CDC14B (cell division cycle 14B)
- DCAF11 (DDB1 and CUL4 associated factor 11)
- DNAJC6 (DnaJ heat shock protein family (Hsp40) member C6)
- ENPP1 (ectonucleotide pyrophosphatase/phosphodiesterase 1)
- FAM234B (family with sequence similarity 234 member B)
- GRK6 (G protein-coupled receptor kinase 6)
- HOMER2 (homer scaffold protein 2)
- ISYNA1 (inositol-3-phosphate synthase 1)
- NNT (nicotinamide nucleotide transhydrogenase)
- NRIP3 (nuclear receptor interacting protein 3)
- PPP2R5D (protein phosphatase 2 regulatory subunit B'delta)
- SGF29 (SAGA complex associated factor 29)
- TMEM230 (transmembrane protein 230)
- ZNF821 (zinc finger protein 821)
- ZNF83 (zinc finger protein 83)
